GSE197850 4 V 0 GLUCAGON HUMAN
Homo sapiens, Enrichr library RummaGEO DrugPerturbations 2025

Study: GSE197850
Set type: genes differentially expressed after treatment with a drug or compound
Resource: https://rummageo.com/

Up-regulated or higher (1304):
GOLIM4, USP15, HAPSTR1, PGAM4, TOX2, MLXIP, MTCL2, RNF34, PTGFRN, FGF11, GSN, FLRT2, SCAF1, LGI2, PERP, RAPGEF2, AKAP6, GSTM3, CDH11, SPATS2L, ACTN1, DAGLA, TTC39A, IFNLR1, REEP2,
KCNE1, BRIP1, EFEMP2, SCN5A, LGALS8, POTEF, PKHD1L1, FSCN2, AMIGO1, GPNMB, R3HDM2, SERPINE1, TUBA1C, JAK2, BZW2, CSPG4, EIF4A1, CACNA2D1, HIF1AN, CDV3, GADD45B, ARHGAP1, CFL2, RBM20, RRP12,
RLF, CTNNAL1, FST, IPO7, FAM169A, FPGT-TNNI3K, BTG3, LRRC8B, ANXA2, ADH5, ARHGEF16, TM9SF4, PPTC7, DUSP3, NDNF, PLAU, NAV1, SZRD1, GALNT10, CKAP2L, LLGL2, BUB1, NR4A3, SCARB1, KPNA3,
MATN2, CUX1, PDIA4, FARP1, SPECC1, ZNF622, PPP1R3B, EIF5B, PHF24, KEL, ITFG1, LGMN, TMED4, EMC1, SLC2A3, CPE, OLFML2A, MLLT6, PCDH20, NPNT, CADM1, RAB30, MICAL2, DNAJB4, MYOF,
ST3GAL6, ECT2, LIFR, HLA-C, FSTL3, APOA1, PITPNM3, ENTPD4, DEPDC1, LGALS1, ANKRD13A, ITGB5, SLC4A3, MEF2A, RASGRP2, ABHD12, POPDC3, LEPROTL1, MYH7, RAPGEF6, TWSG1, SLC43A3, LATS2, TEAD4, CAV2,
PNCK, GYG1, MYLK, GLI2, KCNJ8, PLXNA2, UBE2C, LOXL2, C1orf198, SLC16A3, SELENOT, PCNX4, HOOK2, SMG5, THBS1, PLCL2, FHIP1A, MXRA7, PFKFB3, EPS8L2, AFAP1L1, SLC12A7, MGAT5, ZNF185, IGFBP3,
USP48, RC3H2, GANAB, LOX, IGSF8, IGF2BP1, ASAH1, A2M, MTMR4, MED15, MAMDC2, PIAS1, CMTM4, ARMCX2, NYNRIN, INKA2, AQP4, TM2D2, TCEAL7, C1GALT1, STUM, ARL5B, SLC6A4, TENM2, GGA2,
TTYH3, SPIRE1, P4HA1, PLEKHO1, GAL3ST3, FAM78A, ANK3, MYO1D, SLC38A2, PALM2AKAP2, CNTN1, KIF5B, TLCD4, TACC1, COL18A1, RAB3A, NCKIPSD, LRP5, SLC39A13, NOMO2, ARRDC4, MYH10, PSD3, KRT80, WDR26,
MED12L, MAN2A2, IGF2, FAM177A1, ARMCX4, CDH10, KIF4A, NBPF14, PARVA, SUN2, COL12A1, TUSC3, FAM110C, GOLGA8A, EGLN1, ANXA1, TUBB4B, RUSC1, SLC2A13, SRSF7, ARPP19, MAP2K3, PRC1, E2F8, ANLN,
CREG1, VIPR2, PLCB1, CADM4, CCDC158, DIP2B, ACTN2, NPPB, PIEZO1, ITSN1, POFUT1, HSPB6, PPP1R3C, ANKIB1, UBE3B, P4HTM, NRK, ARRDC2, SSR3, HLA-DRB1, UGP2, LACC1, DYRK1A, L3HYPDH, WWC1,
YWHAZ, GPC6, FURIN, DOCK11, COL5A2, PRNP, RCAN2, HSPB7, LITAF, CYRIB, ARHGAP35, GNG12, AGL, SEMA3G, PRSS23, CPEB4, CORIN, LY6E, SLC44A2, ENTPD6, TUBB3, COL1A2, TMC6, RORA, IPO11,
CKAP5, GTSE1, C12orf75, PRSS35, EPS15, TCTN3, PITPNM1, ADA2, USP4, PPARGC1A, VWA7, MAP2K1, MANEA, TUBB6, CYP2J2, MCFD2, MARVELD1, CAMK1D, SLC5A1, ARL4C, ADAMTS15, HIPK2, TMED1, AIF1L, DPP7,
PALS1, PTPN11, TBC1D1, ZBTB2, C21orf91, P4HB, PTPRF, RERE, ZNF48, PDIA3, CLCN5, SRPX, SSPN, LOXL4, FKBP9, COL4A2, ADM, SHROOM3, PLOD1, GLG1, DVL3, CHRNB1, C14orf132, BOK, ADAM10,
SV2A, TENT5B, ERLIN2, CPA4, HMCN1, ITGAV, SDK2, PFKL, KCTD10, DYNLT5, DNAAF3, TMEM245, RARA, FRAS1, DPY19L4, PDIA6, DAG1, SLC34A2, ELOVL7, PTTG1IP, CD109, KIFAP3, TMEM139, GSKIP, PPP1CB,
ACE2, PWWP3B, POSTN, SETD5, TEAD3, PPFIA4, TUBB2A, DIPK2A, PDPN, SIK3, SPOCK2, GOLGA4, SYTL2, C22orf23, PER1, TMPRSS4, NID1, EIF2AK3, TAF5L, PDK2, SAMTOR, SEC14L1, TMEM161B, EIF1B, PDLIM3,
USP9X, ORAI2, DDAH1, M6PR, MYH3, MAP3K7, SLIT3, COL5A1, MYOZ3, YWHAQ, USP21, MTFP1, ALS2, B3GNT2, RAPGEF5, IL1RAP, DGKZ, CCDC110, SETDB2, ANP32E, PPP3CC, NEK7, COL4A1, WDR1, ESRP2,
ACOX3, TNNT3, PACS1, TPD52L1, NUAK1, ZNF12, UNC13D, NCKAP1, JPT2, SLC39A14, ITGA4, ADGRF5, DSTN, CTNNA2, SKA2, UBR1, TP53I11, KDM2A, SLC8A1, EFEMP1, LGR4, PHLDB1, SUN1, ANXA3, NDRG1,
DUOX2, GMNN, AK4, BRSK1, MYOM1, ZNF280A, PYGB, ADAMTSL4, KDM3A, SLC9D1, HEG1, COMMD8, GXYLT1, MFGE8, CEP170, ANKRD1, CTSV, PKN1, TMEM127, LARP1, PAWR, ROCK2, RIMKLB, CTIF, NHSL3,
RPN2, BAK1, RALGAPA2, RCAN1, PIGU, OTUD4, ATRN, P4HA2, FEM1B, TRIM24, PVR, SH3D19, METAP1, THBS4, CHST3, GLRX, CPNE3, SCARB2, ANKRD50, FERMT2, PDE3A, NTM, NPAS2, KCP, ZFHX2,
YAF2, RRAS2, RAB8A, AQP10, PRKAG2, DCLK2, SPRY1, CSDC2, FLNC, PPT1, S100A10, APLP1, NAA15, ESYT2, TINAGL1, SNX8, MYRF, AMER1, FNIP1, LOC102724428, MTR, SHROOM2, HSFX2, FGF10, EGLN3,
SHC4, HYAL2, TDG, ANKRD2, SORT1, TGFB1I1, SLC26A2, AGPAT5, RNASE12, MOXD1, RAB9B, SLC38A1, GBE1, IQSEC1, GRIP2, NFATC4, ENDOD1, HOPX, RHOBTB2, OSTM1, SPARC, PFKP, ATG2B, FAM234B, DPY19L2,
SLC7A6, RASAL2, ELOVL4, ATP7B, TSC1, GALNT2, LONP1, MLYCD, PGAP4, NBPF19, NGFR, ABRA, MSANTD3-TMEFF1, STRN, FAM162A, HMGB2, HTRA1, TRIM58, PPP1R15A, ACTN4, NBPF10, CRIPTO, CRELD1, SYNGAP1, EPHA7,
SORBS2, LRRFIP1, SMAD7, COLGALT1, BNIP3, ERC1, B3GALNT1, DES, QSOX1, CIMAP3, CRY2, RAPGEFL1, EEA1, TNIK, IDS, RNF14, PLXNA3, SLK, TRIM9, LUZP1, LAMA1, TRDN, BMP7, LAMC1, EXOG,
EXOC6B, PIP4P2, WDR73, POGLUT3, AIFM2, CNN1, ATF7-NPFF, CREB1, UGGT1, MAP7D3, PHACTR2, SOX9, FMN1, MELTF, PRKG2, ASB1, MFN1, RAP2B, CLIC1, IGFBP5, HRC, TUBA4A, CDK1, TOMM40L, TXNIP,
USP25, HOMER2, NXPH3, STK35, DCAF5, PLOD2, COLQ, CAMK2D, NEU3, STC2, DAAM2, DENND5A, ZNF697, TRAK1, LRRC75A, UAP1L1, ATP1A2, CLIP4, SMCHD1, ERO1A, MAPRE2, GPM6B, AMPD2, AMPD3, MYL9,
ARHGEF9, TBC1D8, BNIP3L, SPAAR, CCDC3, GRIN2A, LPIN2, TGOLN2, DYNC1H1, MANBA, SCAF11, IGFBP2, CES2, AMOTL2, TAFA4, SH3BGRL3, CES4A, CALD1, TIMP2, NCAM1, KCTD16, NOVA1, TEX2, ALS2CL, CDC42SE2,
SOD3, ATP2B4, BCL9L, FITM2, PABIR2, CHD7, CXADR, SHISA2, DIPK1C, LRCH1, TXNDC12, TANC1, DPY19L1, CCN2, GREB1L, PKD1, PCGF5, TLN1, JAZF1, MESD, KIAA0319L, STT3B, SORBS1, ARMCX3, MASP1,
CDK14, ZSWIM5, MICAL3, PTEN, PFKFB4, SPTAN1, AGRN, DNAAF9, ARHGAP29, FN1, MYL12A, TRAK2, ADO, ZNF316, CRYAB, CASP3, RAB31, FCGRT, CX3CL1, SPEG, ENC1, CD59, PIAS2, INSR, CSRP3,
ARMH4, DDX41, MCAM, ARFGEF3, ARHGAP23, SPINT1, PRICKLE2, GYS1, DKK3, GPC4, SDC2, PDPK1, BCL11B, ABCC1, CAMK2B, SGSM2, MPZ, DMPK, ZNF611, CKAP2, SACS, IRAG1, FGFR1, SELENON, DIAPH3,
XYLT2, CGNL1, TRPM7, IGF1R, TRIM23, TNFAIP1, ENO2, COL9A2, ZNF197, FOLR2, XRCC4, HLA-A, RAB17, ITGA1, HEPH, BMP10, PGK1, ITGA5, MYCBP2, TUBA1B, OBI1, STBD1, WSB2, FAM153A, EXTL3,
ITSN2, PDE8B, ARL11, PLA2G15, SLPI, LIPG, HPS5, IL17B, POPDC1, LAMA5, GPR157, ADAMTS20, GORAB, ALPK3, CKAP4, IRS2, CEBPZ, HS2ST1, NR4A1, DOK7, TMED9, ILRUN, DGKH, EPHA5, ITGA7,
LDHA, SDC3, ZNF292, SYNPO2L, ABRACL, PLBD2, PLXNA1, MANF, HEATR5A, MAST2, STC1, PRKCA, PPP1R13L, FSCN1, OPHN1, RNF217, TRAF5, RUSC2, ENO1, DPF3, CASQ2, PTPN1, STAC3, TBCD, ESRP1,
NTRK2, EML2, ADAM23, COL1A1, MAN2B2, CYP17A1, DYNC1LI1, TMEM184A, MAPK4, MYPN, SEZ6L2, NOTCH2, CCSER2, MAP4, PEA15, MYOZ2, CHMP4C, AOPEP, CD164, PDLIM7, DNAJC6, GALNT1, GDF2, SMYD1, BHLHE40,
CSRP1, CTSB, POLR2M, SGCB, CPXM2, PCBP4, CRISPLD1, FBLN2, GNPTAB, TIMP1, ATP1B4, WFS1, FGD6, PDK3, RAI14, JAM3, LMTK2, BCL2, IBTK, WIPF3, PXDN, CCDC88A, FAM181A, ILDR2, CPNE1,
WWP1, CIPC, CDH8, EFR3A, ARHGAP11A, ITGB1, KCNMB1, MAN2A1, SAMD4A, NXPH2, CD151, WDR45B, HECW2, IGSF9B, MOGAT1, LRRC15, AK2, EXTL1, CDC42EP3, USP53, NOL6, MMP23B, PPP3CA, SEMA5A, TSPAN3,
CERS6, SNAPC3, ART3, CFH, CALR, SLC2A1, ARLN, ST6GAL1, NPTN, RAB11FIP3, NXN, CLN6, SMYD2, SLC47A1, LTBP1, SPINT2, MYO1E, KIF23, PTK2B, SGCG, CHST14, AK7, AHDC1, INSIG2, FKBP14,
ADAM17, RABEP1, ZNF516, SHISA5, PDE1A, MBTPS1, RICTOR, CREB3L2, MYOM3, ADAMTSL5, GALNT5, AFF4, LIMCH1, PAK4, LRCH4, PRKAR1A, VPS26C, RHOBTB3, TFPI2, SIRPA, OSGIN2, CLIC4, CACNA1B, WWC2, HSP90B1,
KIF20B, TM9SF3, S1PR1, NEURL1B, KIRREL1, SSH2, MDGA2, CYP1B1, TAOK1, DUSP12, MRC2, CSPG5, ZYG11B, ICMT, LRRC38, BDP1, ERC2, SLC25A25, MALT1, ZDHHC20, MAP4K4, DPYSL3, PDGFB, SHC1, MGST1,
PAQR8, CDC50A, N4BP3, ADAM9, CD99, KRT19, ADAT2, ADGRL3, TPM2, TMCC1, AEBP1, TMTC1, OSMR, MAP1LC3A, DIRAS2, FECH, GGT7, DNAJB5, MAN1A2, TMEM47, MYO18B, COL8A1, GALE, SH3BP4, MYOZ1,
INPP4B, AHNAK2, ST8SIA2, IPPK, PRR11, KLHL21, USP13, TSPAN2, B4GALT1, POLH, SLMAP, FBXO34, GALK1, ACTC1, GUCY1A2, EPB41L3, SEC23A, LARP4B, TUBB, NUFIP2, RGS5, LVRN, AS3MT, TEAD1, BICC1,
SRPK3, SPAG9, EHBP1L1, KIAA0040, DYNC2I1, RBM24, SEL1L3, MYH11, SPAG4, VPS36, ZNF850, YWHAG, TMED5, PAQR7, STRN3, ZFP91, EFNA3, TNFRSF21, MSANTD4, IL6ST, LNPEP, TMEM40, ITGA3, SORD, GNAT2,
P3H2, KDM4B, LMCD1, ADGRG6, PDLIM4, DDX47, TMEM185A, FSTL5, CHD1L, PROS1, SLC25A21, NEXN, VAMP5, MPZL3, PPP3R1, TMED7, NECTIN2, VIRMA, TGFBI, SYNPO, DGKD, MAP3K7CL, DYSF, HSPA2, SRF,
DDR1, MTPN, SPCS3, SLITRK4, PEDS1, POMGNT1, PREPL, VEZT, AP4E1, CASQ1, SLC16A12, FLT1, ATP13A3, LNPK, IREB2, STK26, SH3KBP1, XPO1, RAP2A, SYNM, ATP8A2, VCL, TMEM88, TMED10, WSB1,
SUSD1, SV2C, NOTCH2NLB, AJUBA, ARHGEF37, ADAMTS9, GPR85, DNAJC15, SIK2, GALNTL6, CCDC63, EIF4A2, ADCY6, HECTD2, CD163L1, GTF2H1, SLC2A12, SLC17A5, GADD45G, SP6, POLR2A, PAG1, PRKAA2, PHF20, SLC19A2,
ENPP1, KLHL20, SEMA3D, MAGT1, CSRNP1, HSPA5, CEMIP2, AKAP12, LIMS2, IGSF3, ACTG1, YEATS2, TNS1, KIFC3, PAPPA2, UGGT2, APOLD1, ITGA11, HIF3A, ZNF592, SPTBN1, NUDT18, RFTN1, CACHD1, VLDLR,
JPH1, EPPK1, OTUD3, EHD1, SLC1A3, MMP14, CAV1, CTNNA3, TIAM2, MEGF6, ZCCHC24, SLC25A30, KCNJ4, HOGA1, METRNL, RABGGTB, DCBLD2, LPP, GDI1, SLC41A1, SGIP1, CNOT12, USP47, DNAJC3, TPM4,
GPC1, ZEB1, FOSL2, PDE10A, KCNC4, DDOST, ALDH3B2, RAB11FIP1, BCAR1, EFNA1, LAPTM4B, PPP1R12A, DOCK9, MAPK6, FNDC3B, TTC28, TSPAN9, NRP1, CENPF, TSPAN12, GALC, CDC123, ARHGEF6, ITGA6, SDC4,
CD36, TMEM9B, PACSIN3, CDH2, ACTA2, HSPG2, GJA1, CHPF, ADAMTS12, RAB11FIP5, ATG9B, LYZL4, SPON1, ZNF160, ANKRD12, SRGAP1, ECE1, DARS1, PRDX4, MFN2, ALDH3A2, BPNT2, XIRP2, TMEM181, PTPN21,
ATP2C1, CTSZ, TAGLN, DCUN1D2, ANKRD37, PLEKHA1, TMEM144, BTBD9, ANGPTL7, PDLIM1, EGFL7, PJA2, NCS1, CRYZ, ARMCX6, CYB5R1, HEXB, TNIP1, OXCT1, CSNK1A1, PDE7A, HOMER1, TGFA, NOTCH2NLC, COL9A1,
STK39, TARS3, PAPSS2, B3GLCT, PPP1R12C, FZD2, CLEC16A, TUBB2B, SYNPR, KIAA1671, MMP24, ADAM19, MNMIP1, MAST4, MAN2B1, AZIN1, NEMP1, MINDY4, SYNJ2, FNDC3A, CRYBG3, LURAP1, VEGFA, MYH9, EDEM3,
FAM13C, RPS6KA3, NPPA, VMP1, ACTR3, VASN, NR3C1, SH3BP5, CNOT11, VASH1, WEE2, TASOR2, MYBPC3, ZBTB42, PYGL, IQGAP3, STRIP2, FAM216A, TXNDC5, VPS13A, UBR3, SMURF1, PRKAB2, COL16A1, RGS3,
PITRM1, XPO6, NELL2, S100A5, CTSC, TRIP12, STX3, TOGARAM1, FLNA, PDZRN3, PRRX1, SNX16, ANKZF1, ARHGAP45, MAFK, ZNF395, PPME1, RILPL1, CCDC85C, LAMA4, MAPK1, PELO, ATAD1, ENOX2, EPSTI1,
FGF1, MYL7, SGTA, RANBP6

Down-regulated or lower (738):
COL27A1, SFMBT2, WSCD1, STEAP2, MDK, PPP1R1A, FBXL15, ARMCX5, MYZAP, SLC35H1, UNC5C, CCDC71L, ABCA3, ABTB1, HTR1B, BABAM2, KHDRBS2, UBB, EMID1, PLPPR1, GPAT2, REPS1, TM9SF2, LRP1B, RNPC3,
SREBF2, WDR5B, BTN3A3, CEP85L, NHERF1, RFX5, LOC102724560, PRXL2A, RNF152, IRX3, RPS6KA5, HM13, SLCO3A1, CAMTA1, MARCHF11, CPZ, ZMAT1, WDR45, PCDHGA5, APOBEC2, CUL7, SREBF1, SLC36A4, LAMTOR4, CHST12,
DLGAP1, SFSWAP, SNCA, ALDH2, ADD1, ARHGEF2, MAGED2, ZNF846, SPRYD4, SEMA6A, CYP51A1, ARF5, ACACA, KDM3B, TP53INP1, SNX3, P2RY1, AKR1A1, DNAJA1, LZTS1, FMC1-LUC7L2, MCTS1, SKIDA1, MYLIP, ZNF385A,
PPP1R9A, FTH1, HMGCR, DPYSL2, MCF2L, DHFR2, FADS2, AACS, PDCL, LYNX1, BCO2, COX7C, EAPP, MAGEF1, PCCA, VWA5A, IDE, ZNF302, HMGN5, COPS7A, LBHD1, PPP1R11, GKN1, PER3, HNRNPL,
CDH13, LPCAT1, LDLRAD3, FASN, SOAT1, ABCC6, TBC1D5, RAB39B, NR2F2, HMGCS1, SNRPA, COL11A2, TPD52L2, CYP4V2, ZCWPW1, ARFGAP1, ZNF737, SERF2, RCAN2, HMGN3, COQ8A, COX5A, C1orf115, WASHC2C, ARF4,
ADCY1, NSMCE4A, MYO5A, CYBRD1, CCND1, BROX, MOK, MCCC1, BAG1, KAT2B, NBPF15, C20orf204, TNPO1, TTYH1, WIPI2, ADIPOR2, TRAPPC6A, OR13C5, KBTBD13, TMEM63C, OSR1, ETNK1, FAHD2A, BCL2L11, DOCK1,
USH2A, PDSS2, SLC27A5, BRD3, GLCCI1, PCSK9, C2CD2, SLC25A1, PPP2R5A, TBC1D17, PARP14, GNPAT, SDK1, KRT10, CREB3L4, DENND11, RASL10B, TMEM80, PTPRK, METTL22, PPIL3, GTF2IRD2B, ULK1, CBR4, PEG10,
PTPMT1, CFAP70, IDH1, SELENOP, TNIP2, PJVK, MYOM2, C11orf87, NKAPD1, PARP4, NSUN3, NDUFAB1, ZFTA, OR52D1, LMBR1, ZHX2, RAB11A, ZNF33B, MRPS33, MMAB, GAREM1, SNPH, BRD8, ZNF286A, PARD3B,
RSL24D1, SOX11, SEC24D, LRRC4, MIA3, PIR, ERI2, SLC45A4, ACSM1, ATP5ME, ZNF652, TNK2, PLA2G3, VPS13B, VEGFC, DCX, HROB, UHMK1, BTBD3, LAMTOR2, CCAR1, ERCC1, HNRNPA1, APOA2, MBOAT7,
SORCS2, MEAF6, NEK8, SELENOW, DYNC1LI2, HSPB3, ZBTB40, H1-10, MACROD2, LRRTM3, DOK6, ABCC5, ECHDC2, TRERF1, HMG20B, FGFR2, MID1IP1, CHORDC1, ST3GAL1, YWHAB, PABPN1, PTCH1, SSC4D, PXMP2, FRAT1,
RIMBP2, FZD5, ARRDC1, HYPK, PCMTD2, SOD1, SLC1A4, SRSF5, EDNRB, TLE2, ADRA2B, GRAMD1B, NONO, AKT1S1, ZNF580, MMP1, ABAT, NLGN2, GPR37, TSHZ2, IP6K2, IL17RD, SH3RF2, SSBP1, TMEM167A,
PPM1L, ZXDC, SULT1A1, SESN3, FXYD6-FXYD2, NDRG3, UROD, ZNF517, EVL, RORB, EIF5AL1, HIBADH, EML1, KBTBD11, ANKS6, SMUG1, SEPTIN4, ZNF32, PSMC1, DTX3L, CTDSP2, PKIB, CARMIL1, TRAM1, ANKRD36,
TSPEAR, KLHL7, MVB12A, ANKRD10, PAQR9, ACSS3, SQLE, MAGED1, SHD, EPB41L4B, H2BC21, MXD4, SERTM2, CUEDC2, NFIA, LZTFL1, USP33, SOX4, PTAR1, CA14, MAP2K6, KY, KCNJ5, DDX46, ANTXR1,
RBFOX1, IRS1, CABLES1, MSMO1, FIS1, CALCOCO2, ISL1, NDN, SEC22B, DDIT4L, CXXC4, BANF1, ICAM4, KIZ, APOC1, H2BC5, DDX5, SFRP2, VHL, IFT140, ADAMTSL1, RNF8, ENKD1, MEIS1, PPM1J,
PPARD, COX16, CPM, PCYT1B, ERG28, PITX2, MVD, KAZALD1, MAPKAPK3, DPP3, GSTT1, EPAS1, TTC31, HSD17B12, ZNHIT2, HNRNPA2B1, SEPTIN3, CYTH2, RXRA, HADHB, H3C7, EIF4E3, HBP1, MXRA8, ETFRF1,
PIH1D1, LRBA, C1orf35, SERTM1, KCNT2, PNPLA3, CADPS2, ZNF362, SERP2, CLEC11A, PSMB8, FMNL3, SPIN3, FAM117B, ANGPT1, ELOVL6, TJP2, AMY2A, S1PR3, NECTIN1, NDUFC2, ZC3H11A, RNF145, GABPB2, TEAD2,
HSPA8, PWWP3A, MARCHF8, SETD1B, EEF1AKMT4, IFI27L2, ADD2, FOXO6, MDM4, KLHDC2, DAND5, MFSD1, FGF7, PCDHB3, SLC27A6, NUDT2, MYO16, BASP1, IQCE, DNAH14, INSYN1, RBM48, SMARCA2, BLTP1, SEC31A,
ZBTB20, TCTA, S100A4, PLEKHA6, DHCR24, VAMP4, BLOC1S1, SGCE, SCD, TXNL1, PIERCE2, ASB16, GRB14, RTL8A, MRPL33, SAP30L, TSC22D3, MAF1, RTRAF, CMBL, DMKN, TCEA3, ZNF428, TSPOAP1, MCC,
FAM8A1, DHRS4, PRRG3, RHOBTB1, DEPTOR, ZNF76, MINDY2, PDGFD, ADAM22, GFRA1, TMT1A, HIF1A, RAB10, RASSF3, CACNA1G, IFT46, SEC63, PLEKHB1, STARD4, MORF4L1, MYH6, PCCB, FNDC5, BBS1, SHTN1,
KCNN4, ELOVL5, PPA2, HOXD1, TBC1D2, PINK1, DCAF12L2, SMIM44, CDIPT, NHP2, UNKL, CATSPERG, COX6C, RPS27L, PTGES2, EFCAB7, KDELR1, BBOF1, CCDC28B, DHCR7, IVD, PAX6, PARN, GRID1, NTPCR,
TBX3, ACOT2, RXRG, NDUFB6, HIBCH, TGFBR3, ALG13, ETNPPL, ABLIM2, NR3C2, MICU2, EIF4EBP2, HSPA12A, IFT70B, NXF1, EPHA4, HERC6, TMEM150C, MSL3, HNRNPH3, C8orf33, ANKRD63, DCAF11, CSTF3, STXBP4,
SSBP3, TMEM229B, PCARE, MADD, IRX4, MPST, CHTF8, GHITM, DSCAM, GABRB3, ODAD4, DBI, CAPNS1, BMF, NPRL3, PGRMC1, INSIG1, DBT, LRATD1, WDR48, PNRC1, QPRT, SNRNP70, MYC, PDE1C,
APBA1, EPHX1, ALDOC, COMMD3, C1orf226, NIT2, LPCAT4, DGCR6L, SCRN2, CCDC57, CRIPT, FGF18, N4BP2, STX10, SCN8A, AKAP7, PBX1, DTWD1, KCNIP2, CTPS2, ZNF300, IDI1, MB, SGPP2, SESN2,
ANK1, GAMT, RDH11, TMEM260, PRDX2, CORIN, SLCO4C1, PANX2, JPH3, SUSD4, G0S2, RPS26, MITD1, COL2A1, MUSK, FIBCD1, TM7SF2, MDGA1, ESR1, RHOU, CTXND1, SNN, TXN2, NR1H2, SOAT2,
JAKMIP2, PIK3R2, TSEN34, STIMATE, UFD1, ANKRD13C, SYNE2, DNAH12, GMEB1, SLC35E2B, MVK, OPCML, HADHA, AIG1, SEMA6D, NCBP2AS2, NKD1, HDAC5, KLHDC3, ZNF75D, GVQW3, ENHO, LUC7L3, VPS53, UBXN7,
HIGD2A, MKRN1, DHRS3, CUL4A, SPX, MCCC2, H2AC25, COX5B, TKT, FAM149A, LPIN1, TSPAN11, H2BC26, EPHX2, PCBD1, TRAPPC5, TMEM39A, TPSG1, RETREG1, VASH2, ARPC1B, MICU1, ARPC3, ALDH16A1, UBE2E1,
XPC, SERPINF1, PLPP3, ADD3, NSDHL, CBR1, SLCO5A1, ZNF704, RBIS, YBEY, PTRHD1, PLCD1, SPATA18, ITPR1, GJA3, TSTD1, NIPSNAP2, FRMD4A, WASHC2A, POLL, TKTL1, CEP164, MZT2A, ABCG1, DMAC1,
PAFAH1B3, GCA, DKK1, HSD17B7, KDM4A, FDFT1, MATR3, TECR, CAPN1, RASGRP1, FPGT, APOBEC3C, ACSL3, C12orf57, HEY2, DACH1, DND1, HHAT, AMY2B, OSBPL3, MAGEH1, CUTA, LRRC56, ACLY, RAB27B,
NBPF20, CDHR1, PEBP1, METAP2, CREBL2, TDRKH, NT5C1A, SLC41A3, MAPK14, COXFA4, FBXL7, PDE11A, SEMA3C, TMUB2, RAB12, SEPTIN2, ALDH6A1, MIMS2, TRO, HADH, CCNB3, PLEKHH3, PHF14, SMPD2, PHACTR1,
GPHN, DGKQ, FDPS, FZD1, STK36, SPHKAP, HS6ST1, IFT20, ATP5MC2, AIFM1, ALDH4A1, TCF7L1, PTPRS
